Organism: Homo sapiens
Source: Enrichr library FANTOM6 lncRNA KD DEGs
Set type: genes differentially expressed after knockdown, knockout, mutation or overexpression of the named gene
Resource: https://fantom.gsc.riken.jp/6/

Up-regulated or higher (13):
- TUBB1 (tubulin beta 1 class VI)
- ZMAT2 (zinc finger matrin-type 2)
- HNRNPD-DT (HNRNPD divergent transcript)
- RPL12 (ribosomal protein L12)
- RPL10AP9 (ribosomal protein L10a pseudogene 9)
- RPS29 (ribosomal protein S29)
- RPL4 (ribosomal protein L4)
- RNU1-39P (RNA, U1 small nuclear 39, pseudogene)
- MCAM (melanoma cell adhesion molecule)
- TUBA1C (tubulin alpha 1c)
- H4C8 (H4 clustered histone 8)
- H3C15 (H3 clustered histone 15)
- RPL27 (ribosomal protein L27)

Down-regulated or lower (12):
DMTF1, DZIP3, FSIP2-AS2, LINC03009, MICAL2, PDXDC2P, PDXDC2P-NPIPB14P, PLEKHA4, POLD3, PPP2R5E, TRMT61B, VPS8

Gene list: AC004980.7-ASO_G0205485_03-DEGs
